Gene set: STK32A
Species: Homo sapiens
Database: Harmonizome dataset LINCS L1000 CMAP CRISPR Knockout Consensus Signatures
Description: serine/threonine kinase 32A (NCBI Entrez Gene Database, 202374)
Link: https://ncbi.nlm.nih.gov/gene/202374
Set type: gene perturbation
Association: gene-gene associations by differential expression of gene A following perturbation of gene B
Measurement: gene expression by L1000 assay

Increased expression (250):
SIRT3, STC2, PXDN, AUTS2, SLC38A1, SCGB2A1, TFPI2, CCN2, OXA1L, NAV2, HEATR1, LEF1, SCGB1D2, HSPA1A, ARMCX2, ESR1, XIC, CENPE, MPPED2, ADGRL2, MET, MECOM, EZR, TRIB3, SLC25A13,
PEG10, TCF4, UBE2G2, ZMIZ1, MAP4K4, DOCK9, CHD7, AHNAK, LRIG1, ZMYM2, ABLIM1, DDX21, UCP2, MBOAT7, HNRNPA1, PGGHG, FRY, SCGB2A2, GSTP1, CDV3, MACF1, ADIRF, SYNE3, CD81, KRT18,
SLC7A11, SORL1, CD9, EHD3, CBS, MSLN, WEE1, PNN, EXPH5, RGS5, MCM2, CD93, FGFR1, THBD, SGK1, GAB2, COL6A1, ID4, SYBU, KMT2A, NKTR, USP47, KAT6A, ITPKB, RBM39,
PTPRE, FIS1, FGF9, CUX1, TMCC1, SCUBE2, SLC39A6, HECA, MMP2, P3H2, HNRNPD, FBN2, AEBP1, AMOTL2, TIMP3, NOTCH2NLA, DYNLL1, PSAT1, KANK1, KPNB1, JADE3, KLF6, TACSTD2, PBX3, PCCA,
TRRAP, STK10, RGS4, SERPINA1, RASA4, COL4A3, ZC3HAV1, PHLDA1, ZKSCAN1, ABCB1, PPP2R1B, TALDO1, RTN4, PTCH1, NTRK2, CRABP2, PROM1, INSR, ENTPD4, BCAT1, TACC1, RHOBTB3, TPP1, TMEM131L, HNRNPU,
ETNPPL, IVD, CASD1, RUFY2, NPIPA1, ANP32A, SC5D, BGN, TMEM204, KLF7, WDR19, ADD3, SCRIB, ELN, PELI1, CCP110, PCMTD2, ZMAT3, PKD1P1, HNRNPM, SETD5, SLC2A3, AKAP9, SPRY2, DZIP1,
PDZK1, SCD, BICC1, HNRNPA2B1, SNX1, UCHL1, HIP1, PKP4, XYLT1, UBE4A, MYOF, GABBR1, AMACR, HMGCS1, AP3D1, BTG2, CDC20, ARL4C, NR4A2, PPFIA1, HMGB1, NCOA2, PDGFRA, YTHDF1, LONP2,
ATP10A, MPZL2, TTN, RHOB, JADE1, RUNX1T1, DENND5A, EIF4H, PFKFB3, ARHGEF7, XPNPEP1, ATP9A, SS18, ZEB1, UBXN7, APOA2, CYP39A1, BST2, TCTA, LDB2, CPNE1, S100A11, MYH10, ZNF395, CBX5,
PPFIBP2, EGR1, BHMT2, CEP55, GAL, NR4A1, TMEM41B, RREB1, GRHPR, HSPA5, CST1, ADCY1, U2SURP, CYP2C8, ANKS1A, ALB, PRKD2, FMO3, LIPC, CMTM6, SLC7A1, NES, PTPN13, MAN2C1, FNBP4,
PTGS2, PNISR, ADAMTS1, CTBP2, ZNF106, CPSF6, PER1, PTPRK, LOXL2, PRRC2C, EEF1D, MEG3, PRKDC, SERPINA6, EIF3F, CNDP2, GATAD1, ARGLU1, YWHAZ, ZNF331, BTBD3, MATN2, APLP2, ENTREP1, TAF10

Decreased expression (248):
RPS4Y1, S100P, PCNA, RARRES1, CYP1B1, CCL20, TIMM9, SNAI2, TMEM158, CASP10, TSPAN8, IFI6, LCN2, PRDX4, RAMP1, LPAR6, HOPX, IFI44, GCNT3, ADAMDEC1, WASHC4, TUBB2A, PDZK1IP1, REG1A, CXCL11,
DMBT1, RGS10, TMEM14B, ACYP2, FCGBP, IFI44L, EIF5A, FXYD3, AKR1B10, AKR1C3, NTS, TCN1, DPYD, CD58, TMC5, NIBAN1, CCL5, DHRS9, DPM3, LGALS13, IFI35, MAGEA3, CXCL3, CLTB, KYNU,
PLN, TM4SF20, ARHGAP15, SELENOF, CPVL, CHI3L2, CYBRD1, C1orf54, CD48, CD38, FKBP1B, CCND2, FGF13, STOM, SPINK2, MARCKSL1, S100A7, SELENOW, GSTO1, GRB7, PRKACB, DES, PSMD10, TMEM106B, P4HA1,
FST, CXCL10, ACP5, LTF, HS2ST1, ISG15, MMP7, REG1B, GTF2H5, PCSK1N, STX8, AMD1, SAR1B, TFPI, SAT1, CLGN, CXCL13, WFDC1, CXCL5, ATP5MJ, CPA3, SCRG1, LGALS2, ACTA2, APOBEC3G,
RNASE6, LXN, NQO2, MAOA, TBC1D31, NT5E, STAT4, SERPINE2, MGAM, GUK1, TFF1, SNRPG, ISG20, ATRAID, NKX3-1, PLOD2, KRT10, CHGB, ANGPT1, DHRS7, SH3BGRL, CEACAM5, ADI1, EVI2A, H1-2,
MUC13, OAS1, AK4, RNF167, COMMD3, APOO, PEG3, AKR7A2, CSTA, CENPU, RSAD2, MINK1, TNFRSF17, TNFAIP8, MSMB, COL15A1, ITGAE, TM4SF4, LSM2, PIP5K1B, NDUFB2, INAVA, NDUFA6, ITGB4, CEACAM6,
MDK, NDUFA1, SRC, GCH1, RRAS, CLCA1, DNAJC12, SIVA1, NDUFB5, SLAMF7, PLPP3, CREM, GPN1, CD86, SCO2, ARRB2, COX7B, CCR2, TMEM59, REG3A, OLFM4, CDKN3, S100A9, UQCR10, RTP4,
KYAT3, POLR2F, GLRX2, CD59, CETN2, CTSS, HERC5, GUCY1A1, ZNF593, WTAP, KLRB1, OSTM1, SERPINB5, OAS2, GAPDH, UXT, ACE2, SNAP25, TSPAN4, CNIH1, RPA3, SLC5A6, NXT2, LGALS4, SLC44A4,
CHST2, PCOLCE2, IFT20, MAF, TMX1, NQO1, MRPS16, CD46, SH3GLB1, SKIC8, G6PD, LY96, HPGDS, TARP, AKR1C2, BBLN, IL18, LTBP1, TSPAN6, ALDOB, DEFA6, NPRL2, DUOX2, RPL26L1, MS4A6A,
SSR1, THOC7, DEFA5, RPL36, RRAGD, TGFA, SNX3, CARHSP1, CSRP3, SAMSN1, CUTA, CGRRF1, COXFA4, SLC6A8, ATOX1, SOX9, F2RL1, LMOD1, PTGES, TSPAN1, ITGAV, NCAM1, TCEAL1
